Selinexor _AN3 CA
Homo sapiens, Harmonizome dataset Tahoe Therapeutics Tahoe 100M Perturbation Atlas

Selinexor perturbation in AN3 CA cell line (Tahoe Therapeutics)

Set type: drug perturbation
Association: gene-drug perturbation associations by differential expression of gene following drug perturbation
Measurement: gene expression by RNA-seq

Increased expression (100):
MEST, VEGFA, PDE4D, OGA, PCCA, RNF150, PDE10A, PIK3R1, FRMD6, SAMD4A, ARRDC3, FGFR2, CCNL1, GALNT18, GNG2, STAT3, MMP16, BCAS3, FOXJ3, MTR, HNRNPDL, PTEN, ANKRD33B, UST, PRKN,
XPO1, ADGRA3, ATP11B, PCLO, ZBTB10, ELF2, ADAM17, RBM39, RIMOC1, GBE1, RICTOR, IMMP2L, SPPL3, NGFR, GSN, MED14, DST, OTUD7B, ERO1A, TRAPPC11, CLIC4, ZNF91, TEX14, GLS2, CNNM2,
DCAF6, DMXL2, NFKBIZ, RTN4, PPP4R2, GPHN, YTHDC1, TNFAIP3, HUWE1, AOPEP, ALCAM, ARHGAP10, IRF1, NDUFV2, COL4A5, FAM91A1, CSNK1G3, HOXC6, ZNF516, ITGB8, SOD2, ID2, HSPA4L, HOXA9, SLTM,
YWHAQ, CCNG2, HNRNPA1, MANBA, SLC9A2, DPH6, TBL1XR1, IVNS1ABP, PALS2, KIF1B, MYO9A, TTC1, SS18, DLG5, LAPTM4B, CDK8, PRTG, SCGB1D1, ATP6V1C1, TNKS2, PDK4, RNF24, ATF7IP, GAB2, DCUN1D3

Decreased expression (100):
VIM, PEG10, MGP, CADM2, PRKG1, RPS6, PTMA, RPS8, RPLP1, HMGA2, GAPDH, CENPF, ACTG1, B3GALT1, TPT1, RPS24, RPL37A, FGFR1, RPS23, JMJD1C, HSP90AA1, RPL34, MKLN1, RPL35A, SOX4,
TMSB10, ARL6IP1, SLC38A2, RPL23, KPNB1, RPLP2, TPK1, TRIO, HSP90B1, RANBP17, DEK, SSBP2, NIPBL, RPS11, SBF2, RPLP0, RPS19, RPL31, HNRNPA2B1, FAF1, RPL26, FTL, RPL12, RPS27A, RACK1,
MT2A, RPS25, HERC4, MYOF, PUM2, RPS13, RPL37, RPS20, RPS14, TEAD1, RAB7A, ZBTB20, SEPTIN11, RPL30, SMC3, PARD3, ENO1, HMGA1, PGK1, CALM2, NPM1, TMSB4X, RPL11, CBFB, RPS10,
LOC112694756, ASH1L, RPS12, SERBP1, RPL5, HSPA5, RPL19, COL1A2, RPL32, TULP4, RSL1D1, RPL36, RPL8, ANKHD1, KIF5B, RBPJ, HNRNPU, RPS3, RPS21, STRN3, MARCHF6, NUCKS1, RPS29, IPO7, ITGB1
